Organism: Homo sapiens
Source: Harmonizome dataset LINCS L1000 CMAP CRISPR Knockout Consensus Signatures
Set type: gene perturbation
Association: gene-gene associations by differential expression of gene A following perturbation of gene B
Measurement: gene expression by L1000 assay

Increased expression (250):
RPS4Y1, GNAS, EIF1AY, OXA1L, KDM5D, KRT6A, SLPI, LTF, S100A7, COG7, WDR7, MLF1, KRT5, FIS1, S100A2, KRT13, SCGB1A1, KRT14, SERPINB3, DDX3Y, NPIPB3, COCH, CLNS1A, SFTPB, FOXG1,
RARRES1, CNPY3, SPRR1B, PCLAF, AKR1B10, GPM6B, WFDC2, RGCC, KRT6B, PI3, HEY1, TMEM45A, COG5, NME4, CCNB1IP1, ALOX5AP, SFTPD, SFTPA2, MAP2K6, SYNGR3, TUBB2A, S100A9, UFC1, FABP7, HLA-DQA1,
LAMP3, DYRK4, FCGBP, SERPINB4, MSRB2, LRRN3, SOX11, GRIA2, PMP2, ITM2A, BPHL, TNFAIP3, DAD1, ALDH3A2, KRT16, CHEK2, TNFAIP8, PFDN5, GAPDH, MMP10, UCHL1, RELB, FOLR1, MAL, LGALS13,
KRT17, HAUS4, LTA4H, ARMCX6, DCHS1, CST7, LAPTM5, MUC5AC, A2M, ESD, PMEPA1, ALDH3A1, USP9Y, EGFL6, S100B, AUTS2, PRKCQ, SPOCK2, LAMC2, LY6D, ATP5F1C, MPV17, MGP, NPEPL1, PUF60,
ZIC1, SELENOT, RHOA, MEG3, MUC4, ELAVL1, S100A14, CETN2, PTN, MAGED1, GSTA4, TNFSF10, ATP5MC2, RAPGEF5, ADORA2B, TMEM231, BBOX1, MSLN, TRIM16, TXNL1, RNF167, ABITRAM, APEX1, EDN3, SELENOW,
PSMB5, GMPR2, ATP5F1A, ARHGAP15, KIFAP3, RNF125, NCAN, PRAME, OLFML2A, RPL35, BCHE, COMMD10, OTULINL, FAM171A1, PSMD10, FAM162A, GLOD4, RPL26L1, CHI3L2, CLCA1, SERPINB5, RPS5, TCAF1, ATP6V0E2, ARHGAP44,
TMEM47, CYB5A, CAPZB, SLC4A4, CD59, RPL12, GMFG, HNRNPC, ANG, TAGLN2, PLEKHB1, ME2, LYRM4, RPL14, AQP4, PAK1, SPRR3, TSPAN6, GTF2H2B, EEF1B2, SSR4, ARL6IP5, SMAD2, MRPS33, PITX1,
CRYL1, EIF4A3, SSR3, PDE4D, YME1L1, PRTN3, COL4A5, IGBP1, AAMDC, COMMD3, NOP53, CD1E, SPRR1A, EIF3F, NDUFB1, ERGIC3, REEP5, ITGAE, ATP6V1F, PRPF4, MAGT1, MED22, TMEM230, BMERB1, SOD3,
CREB5, PON3, CFDP1, NSL1, SKP1, RPL36, NSA2, APOC1, NEBL, BCL11A, CYP4B1, GPN1, SNHG32, CSTA, SLA, MUC5B, SELENOP, CLCA2, SERPINB2, IFITM3, MMP8, NCOA4, ME1, PENK, PLCE1,
CSRNP3, KIF1A, THNSL2, BEX3, TSPAN1, RPL35A, GNA13, TRAPPC2L, GUCY1B1, SEPTIN9, MDH1, EMP1, BPIFA1, AHCYL2, MAP7, IFT52, MPZL2, CCND2, HOXB13, PTPN22, TXNL4A, IL13RA2, ST14, TAF9B, CYBRD1

Decreased expression (250):
SLC38A1, XIC, PLIN2, AMIGO2, PTK2, SLC30A1, RHOBTB3, DNAJA3, PLXNB2, RRS1, G0S2, ACSL1, CXCL14, HS2ST1, EEF1A2, MT1E, MT1H, MT1X, CDCA4, FBP1, MYBL1, KANK1, TCTA, TMT1A, SPOCK1,
GAS1, GMPR, KRT18, PHLDA1, HOXC6, CXCL12, CLU, DHRS2, TOB1, LYZ, GNG11, CCNG2, SDC4, SCGB2A2, MTCL1, ALB, SERPINA5, FABP4, CRISPLD2, CILP, EIF1AX, AZGP1, MT1G, NOTCH2, ARHGAP29,
PLS3, MGLL, CPE, MT1HL1, ZBTB18, DACT1, HHEX, ADIRF, SGK1, MB, CPB1, THBS4, QPCT, TNIP1, BICC1, COQ8A, CA2, PID1, SERPINE2, ANPEP, MT2A, FST, GDF15, EPCAM, CTSA,
TBC1D9, COMP, FADS3, TRAPPC2, RRAGA, FGFR1, OSBPL10, TOX3, PLAAT3, BCL2L1, CTBP2, LMO2, TGFB1, CD36, MARCKS, MDFIC, TNS3, SFRP1, SCUBE2, TPBG, NPY1R, COL14A1, DDX3X, CAV1, PSAT1,
PLIN1, CEMIP2, PFKFB3, IL1R1, HIP1R, NEAT1, SMC1A, PPP1R3C, TXLNA, F13A1, EPB41L4B, BLNK, CRIP2, CSRP2, CHST15, RABEP2, TGFBR3, RGS13, IRS1, CAPN1, RTN2, PLEKHM1, CADM1, TFPI2, ANGPTL2,
SERPING1, ENO3, SLC35D1, ACTN4, KRT19, CDC20, COL10A1, DYNLL1, IGFBP5, HTATIP2, RASA4, AGR2, AKAP12, AEBP1, RRAGD, ABCA8, LPIN1, HLA-C, TIMM22, LHFPL6, C1R, HERC5, CXCL9, ACSL5, SLCO4A1,
FGFR2, UBE2S, PDGFD, MT1F, DSE, GBA1LP, LY75, BEX1, HEPH, ADH1B, ZFPM2, SERPINA1, GREM1, SLC19A2, RCL1, SCRIB, SDC1, IRF7, PALM, PDGFRL, ZCCHC24, HLA-F, COL15A1, GPNMB, DPYSL3,
CRIM1, RAP1GAP2, ADIPOQ, CCNA2, CCL2, DAB2, MFAP3L, LOXL2, FNBP1L, NEMP1, HOXB6, PDGFC, PCSK6, APOH, GBP2, TNNT1, MFAP5, ITPR3, DDAH1, QSOX1, TBC1D9B, SCGB1D2, CRISP3, TGIF1, GSTM3,
CBX6, VCL, LAMP1, ZDHHC6, LRP8, CHAC1, ELN, UBA1, GBE1, SPON2, S100P, DDX21, CITED2, SGCE, TXNIP, SLC43A3, TUFT1, ACKR1, CRYBG1, RCAN1, PNKP, LRRC15, VPS13C, SPINK1, LPIN2,
RNF11, PTGIS, GARS1, SORL1, CLDN10, KRT8, PXDC1, RECK, ADRM1, KCNJ16, DGKZ, INSR, ARGLU1, AOX1, ACADVL, INHBE, UPP1, C3, DUSP5, SRPX, VPREB3, AMBP, SCAF4, FBLN1, LGR4

Set: MARS2
methionyl-tRNA synthetase 2, mitochondrial. This gene produces a mitochondrial methionyl-tRNA synthetase protein that is encoded by the nuclear genome and imported to the mitochondrion. This protein likely functions as a monomer and is predicted to localize to the mitochondrial matrix. Mutations in this gene are associated with the autosomal recessive neurodegenerative disease spastic ataxia-3 (SPAX3). [provided by RefSeq, Apr 2014] (NCBI Entrez Gene Database, 92935)
Link: https://ncbi.nlm.nih.gov/gene/92935
